Organism: Homo sapiens
Source: Harmonizome dataset LINCS L1000 CMAP CRISPR Knockout Consensus Signatures
Set type: gene perturbation
Association: gene-gene associations by differential expression of gene A following perturbation of gene B
Measurement: gene expression by L1000 assay

Increased expression (250):
ATP6V1D, ASS1, HSPB8, AMDHD2, CRYAB, MPPED2, NEBL, BBOX1, TRIP6, SERPINB8, SSBP2, PAK1, CD81, HSPA2, IFITM3, TNFSF10, EMX2, MAOB, GNAS, CCL4, WIF1, IFI27, IL1B, IFITM1, ABCG2,
ALOX5AP, PDHX, GJA1, SLC2A5, GPM6B, SPON1, MYBPC1, LTF, AUTS2, ADAMTS5, RELB, SERPINI1, NUDT9, UCHL1, CLNS1A, POSTN, SPRED2, GPRC5A, ACTC1, COG7, ITGAM, IGLL1, TNIP1, IFITM2, TMEM176B,
CCK, KCNJ16, ATP1A2, NES, LAMP3, ARPP19, SH3BGR, SNCA, DES, HEY1, EPN2, IFI44L, OXTR, KCNMB1, FGF13, ENPEP, PLBD1, LAT2, CX3CL1, RHCG, PTH2R, CNOT4, EDN3, TUBB2B, HMOX1,
ITM2C, ZDHHC6, RGS4, SNAP25, PRAME, MVP, PAGE4, FGF9, FABP7, SLC12A8, SALL1, CXCL8, WFDC2, SIRT3, USP18, MET, POLR2I, MYL6B, SYT1, PLAAT3, RRAGD, MXI1, AGPS, TGM2, FAM110B,
SLC16A1, SPRR3, AOC1, CHI3L2, STIMATE, AIM2, BAG2, GNA13, PPP1R15A, ERBB4, CD9, PCBD1, CAPN3, PTN, FAM107A, BCHE, PCOLCE2, CLIC4, DTNA, DDX11, RGCC, GYPC, TACSTD2, CFB, TMEM176A,
ALDH1A2, YBX3, ARF3, EIF2S2, SLC7A7, TNNT1, FRS2, HPGD, MATN2, TGFB3, ZFP36, NUDT4, BPGM, BMP7, ACTN2, MT1M, GPC4, RETREG1, CH25H, ATF4, SSX1, GPNMB, TCL1A, NCF1C, IFIT1,
ACP3, RBM34, SCNN1A, SULT1C2, ADAM10, BRINP1, SLC2A3, AQP4, TOMM20, OXA1L, SATB2, VSNL1, IL6, ABLIM1, CRABP2, LTA4H, PUF60, PHF11, CACNB2, STC2, KCNN3, EGFL6, GSTP1, SMPX, PRUNE2,
CHST11, EDNRB, ISG20, AMPH, RCBTB2, CSRP2, CXADR, GLUL, LMO3, TNF, FLRT3, RAB8B, HBP1, CEACAM1, IGFBP2, EFHD1, KCNJ8, TMPRSS11E, GPM6A, PLPP3, HOXC10, KL, PTP4A3, POLG2, TAOK3,
KRT6A, LETMD1, RIN2, IFI6, CNN1, SNX10, LCP1, TLR4, MYOF, CD70, ATF7IP, CAPG, COPS7A, OPHN1, FBN2, RHOH, RNF167, CALCOCO2, TUBB2A, HACD1, KLK2, TMEM100, NMD3, HLA-A, GSTA4,
PRSS23, KCNJ2, LGALS3BP, PTPRG, CS, TARBP1, NPAS3, ARL4A, SERPINB4, MARK4, ENTREP1, UPB1, PLCB1, CD55, VPREB1, MSX1, ANGPT2, SPATS2L, EMP1, IL1RN, PLP1, FOSL2, SPRR2B, VEGFA, PNMA2

Decreased expression (249):
TOB1, CDCA4, GPX2, THBS1, ID1, FST, AKR7A2, TXLNA, MAP7, SNAI2, SDC1, F2R, ARHGEF40, FABP4, HSD17B2, LYZ, ITPR3, STEAP3, TIMP3, MARCKS, COL10A1, MMP1, CPB1, S100A8, CLC,
SFRP4, FADS1, BICC1, ADH1B, GAS1, SYNE2, GREM1, NBPF10, FGFR3, MCOLN1, ADD3, SPINK1, DHCR24, PDGFRL, BAD, PHACTR2, ZNF217, LEPR, RPA3, PDGFRA, TCN1, RRS1, CCDC92, DCN, ATP8B1,
CXCL12, APOH, EPB41L4B, ENPP1, KRCC1, ZFP36L2, TAGLN, FKBP14, ATP2A3, LY75, DYNLL1, CALD1, COQ8A, SCD, SLC26A2, AMIGO2, GMDS, CCL19, MIR22HG, PPA2, ADGRG6, CCP110, RAPSN, SERPINB5, CROCCP2,
ELK3, EML4, JAG1, VPS13C, MFAP5, DPYSL2, DDHD2, VPS4B, FUBP1, PDIA3, PRELP, DLK1, PRKD3, TRIM14, RUNX1, S100P, TTR, CEP170, BASP1, NPY1R, PTPN13, MAT2A, HOXC6, FSCN1, ISYNA1,
FBLN1, PLAU, TSPO, ELF1, DGKZ, ENOPH1, BCL11B, KDSR, KAZN, DPYSL3, TOX3, GNG11, BMI1, PAPSS1, AKR1C1, MYBL1, DPM3, AGR2, SERPINE2, STK39, COMP, NPM3, PDCD4, TNS3, CDH11,
GAPDH, SQLE, WDR7, PDE8A, SEC24D, CEL, KIF14, LAMB1, HELLS, DACT1, DKK1, COL14A1, ADRA2A, CSGALNACT2, PLIN1, PDLIM2, ADAM28, FANCI, INSIG1, NT5E, LGR5, RECK, AREG, MMP7, PERP,
NAA40, ADIPOQ, TWIST1, C2CD2, DCXR, SH3YL1, DAPK1, ELN, SLC37A4, MICALL2, CDC25B, UGT2B15, TFF3, PTK7, C4BPA, TBC1D9, CHFR, LBH, CYP51A1, AURKB, UBE2E3, CEBPB, GCHFR, PRDX4, CRISP3,
G3BP2, USP1, NOTCH2NLA, PLS3, CDCP1, ELOVL6, ARHGEF12, SYNGR3, PTP4A2, MYO1D, PAFAH1B1, IGFBP1, DCK, ASPN, PTGS2, SLC30A1, COMMD8, HHEX, AEBP1, NLGN4X, MAD2L1, MANSC1, LRRC15, TMEM63A, AKR7A3,
RTN3, CCL21, CEMIP, FBN1, VTCN1, ITGBL1, DAB2, F3, AMBP, ATP5ME, ERLIN1, TECR, HNRNPA0, FGL1, S100PBP, MDFIC, DLG5, OBSL1, GLOD4, SLCO3A1, ETS2, KIF13B, SEC23A, HSD17B7, TACC3,
ADAT1, UGT2B17, ATMIN, COL15A1, NOTCH2, ZNF329, RASA4, ALCAM, TSPAN5, PBK, KPNA6, ALB, ZNF264, CDKN2C, GEMIN4, CIDEA, PLXNC1, AKR1C2, MPRIP, PRPS2, VCP, FRZB, RUFY3, EIF5A

Set: IKBIP
IKBKB interacting protein.  (NCBI Entrez Gene Database, 121457)
Link: https://ncbi.nlm.nih.gov/gene/121457
